Organism: Homo sapiens
Source: Enrichr library Gene Perturbations from GEO
Set type: genes differentially expressed after knockdown, knockout, mutation or overexpression of the named gene
Resource: http://www.ncbi.nlm.nih.gov/geo/

Up-regulated or higher (309):
LOC102723927, CPS1, TAS2R7, IFNA2, GADL1, OR10A5, NNAT, UGT2B17, HNF4G, NEU2, LOXHD1, LOC285628, PCDHB1, HLA-DPB1, DMRT1, ARMCX2, ADORA2A-AS1, MAGEB18, MAGEL2, SYT4, TRIM40, GLRA3, LOC101929473, GREM1, F9,
PRKG1-AS1, RFPL1, LOC285957, PEBP4, CHGA, C14ORF81, NPBWR2, FABP3P2, GCNT1P1, LINC01141, TTC29, GOLGA2P2Y, ADAM6, TERLR1, LINC00314, LY6G6E, PRPS1L1, ADRA1B, ARHGEF7-AS2, FLJ20518, GMNC, TMEM8B, NAT8, LOC100506530, CCDC80,
AKIRIN2-AS1, LOC100293553, CD72, LINC01545, SPAAR, GAL3ST4, LOC100287576, LRRC34, LOC100507065, CRTAM, SIX3-AS1, LRCH2, TRIM67, PENK, ADAMTS9-AS1, PBOV1, ZNF671, DCST2, CPA3, LDHAL6A, LOC101927124, KCNK17, LINC00656, MLC1, TCAM1P,
LOC101928283, GRID1-AS1, CMA1, GJA1, ASGR2, PCDH10, MEFV, DPPA3, LINC00029, MSTN, GNAO1-AS1, LOC100996385, LOC100287289, CCDC178, NXPH1, CSN2, MIR100HG, DZIP1, IL4I1, SLC37A2, ITIH1, LOC100507250, TRPM5, ETNPPL, F2RL2,
TEX46, LINC01241, CCL1, P3H3, GCGR, CLDN8, ZNF883, LOC100290070, OVAAL, CAPNS2, LOC101927159, SCGB1D2, TDRD6, B3GALT5, MCF2L2, LINC01449, LOC645485, LOC100128176, CAPSL, TBX21, LINC00427, HS3ST3A1, KIF17, UBE2E2-DT, NTRK1,
DMBX1, LOC100506526, POU6F2, LOC101928710, SPMIP4, LINC01487, ANKRD45, LOC100131508, DKK4, LOC643549, OPRPN, LINC00466, SPATA19, LINC00347, SH3RF3-AS1, LINC02915, KANK4, OR2A4, UNC5D, VN1R2, ASB17, ERVMER61-1, SLC5A7, LOC100505709, PLEKHG7,
LOC100268168, PRM3, TM4SF5, S100Z, LOC101928441, NEXN-AS1, LOC100507039, LOC729083, SLC5A1, MSH4, SLC17A3, GPR174, LOC403312, DBPHT2, TAS1R2, LINC01360, LOC100996342, LINC00862, LOC101928519, F13A1, LINC00564, P2RY13, INSL6, CXorf58, BRINP3-DT,
NPY5R, ANKRD7, GDF3, LINC00482, WNT7A, CBLIF, NADK2-AS1, ST6GALNAC1, LCT, FOXB1, TMEM52B, LOC101927478, SEMG2, LINC00615, LOC101929268, DUOX2, YPEL4, EN1, LOC101929073, ZNF439, RCVRN, LOC100506725, OR4C1P, LINC01590, TNNC2,
STAU2-AS1, LINC00113, LOC645261, KLHL32, MPEG1, CIMIP2B, SERPINB11, GCG, LOC100508968, LOC100506948, PKHD1L1, OR2L13, TAC1, KCNC1, PLVAP, MYH13, LINC00612, LOC100130476, LOC285389, LOC340017, MAGEC3, KRT222, IGSF21, LOC101928886, CPEB2-DT,
CHRNB4, TRH, CD69, FAM238C, TBX22, FAM24A, RRS1-DT, SPEM2, MIR646HG, LINC00877, MIR4500HG, CDH17, GIMAP7, FXYD1, LOC101929224, TSGA13, ACTL7B, CNTD1, LOC101928751, GPR65, LOC101927066, KCNH8, LINC00102, OR2W3, LOC101927314,
LINC01220, PGK2, CYMP, XCR1, IL19, LOC101928809, HCG2P7, SHANK2-AS2, CFAP47, LOC100132080, IL12A-AS1, PATE1, DLX6-AS1, LINC00290, LINC00901, SRMS, DUSP21, TBXT, LINC01103, BPESC1, RADX, DMBT1, CRYGA, LINC00567, LOC728073,
LOC100507652, RPL7AP9, KCNN2, WDR49, KRTAP10-12, ASB5, TPH2, LOC101928995, LINC00424, LOC100288721, MBL2, TRIM64EP, LOC100288798, C10orf71, SPATA42, NTN3, GP9, LOC338694, LOC100507408, SERPINA4, LOC100505794, HAND2, IGHA1, LOC440704, GNG8,
DEFA5, LOC100510495, ZNF157, LOC101929413, LOC100507443, NCAM2, IL40, LINC02871, LINC01234

Down-regulated or lower (291):
HVCN1 LOC101928161 ZDHHC8BP RBM24 MGC4859 PWAR5 CYP21A2 LINC00358 CCDC24 UGT2A3 LOC414300 IZUMO2 KRTAP4-2 CBX3P2 MORC1 NTNG2 AFM CHCT1 IGLV1-36 SNORD114-3 LOC100505797 DEFB132 PROK1 TTC21A ESYT3
NTF3 NECTIN3 FNDC11 IAPP PRAME FGF23 VIP KIAA0319 FLJ34521 SLC16A4 LOC729173 PELI2 LHX8 LOC100288310 PTH SPATA31F1 SNORA71B CHRM5 LOC101929586 CRISPLD1 AMY1A LOC101929718 KIAA0509 PDHA2 LINC00682
NECAB2 LINC00853 LINC00996 PTX3 LINC03122 COL6A6 POLRMTP1 FAM216B PRO1082 PSORS1C3 TMEM255A SLC15A3 LOC401134 ANO3 MICU3 OR6B1 LOC100506234 RERGL LOC283868 OLIG3 SLC34A2 LOC283731 TENM2 LOC100508544 ANKRD40CL
GDF10 FGB MCHR2 RNF217-AS1 LINC01490 PCDHA5 PLIN4 GZMB CELP IGKV1D-8 PLK5 MGARP LOC574538 NCF2 PTH2R GRIK1-AS1 LINC01348 H2BW2 FMO3 LOC101928043 LOC101928847 TTC21B PROX2 SIGLEC17P LOC440346
DEFB4A ZNF90 ART3 CALCB ABCC6P1 DNM3OS LOC646934 SLC17A2 LOC100132891 SPP1 SNX31 LOC101927592 LRRTM4 SLC22A1 STARD13-AS LOC101927948 LINC01015 LINC00485 FLJ41170 IFNA1 FGG CPB2 MYO18B DEFB104B UBD
HEPACAM2 HMGB4 LOC101928989 TCERG1L LORICRIN FAM215A NEUROG1 HTRA4 DKFZP566F0947 LOC101929144 LIX1 SMTNL1 TMEM100 MOGAT3 PLD5 PCDH11X C7 KASH5 LOC145694 HSPC088 PROX1-AS1 ADGRA1 SCGB2A2 WDR97 LOC100127974
SDHAF3 CHRM1 LIFR-AS1 ICAM5 FCN1 LOC388882 PTPN20 DAOA-AS1 CES1 SAGE1 HYMAI LOC100507534 GRK7 OR5P2 LOC221814 TSPYL6 ANKLE1 KL EGFEM1P ADAMTS14 LOC100509649 NLGN4Y NCKAP5 LOC101927282 LOC100996345
ENAM OR5V1 FLG2 GAPT FGF10-AS1 HP CYP39A1 HADHAP1 KLHL41 LOC148696 LOC101928052 SAXO2 SCGB1A1 GALNTL6 TSLP LOC100505501 LOC728114 LINC01587 MARCHF4 EPHA6 ADH1C CALML6 CIMIP6 CFC1 ARL11
C6orf58 NLRP13 H2BC14 GSN-AS1 LOC100506974 GATM-AS1 DPEP3 AMBN MIR155HG KRTAP9-8 FSD2 SIAH3 IL13RA2 NPBWR1 LOC100653005 LOC728690 LOC100996263 LOC101927495 MRAP2 LOC101927406 LOC100505718 IYD FMO1 CABCOCO1 LOC646470
FOXC2 LOC100506926 FOXL2 LOC100506258 RAG2 ELMOD1 LINC01492 EPS8L3 DEFB105A COX7A1 IL10 WDR86-AS1 SOX2-OT MAGI2-IT1 LOC100506895 CRISP3 DEFB127 ESAM BTG4 MPPED2 CRHBP UMODL1 LOC100506418 OR4D2 EPHX2
UGT2A2 MUSK CLSTN2-AS1 CFAP126 TRBV25-1 CYP51A1-AS1 LOC100507164 RPE65 CARD6 C8orf48 PHEX-AS1 TMEM98 LOC101927358 CCDC185 DOC2B KERA EPSTI1 SPMIP3 CRCT1 LOC100506174 LCE1B CDY1 LOC100505600 GAFA3 OR2A7
TLR8 LOC101928565 KRTAP3-2 RAMP3 CD177 SMNP LOC101928446 PTPRD-AS1 GAS6-AS1 BPIFB1 CASQ2 TH STMN4 ATP6V1C2 KCNH1 GHR

Gene set: MIR222 KD human GSE19777 sample 483
Study: GSE19777
